# Keratoconus Corneas Collagen Hippo GSE77938 1

Organism: Homo sapiens
Source: Enrichr library RNAseq Automatic GEO Signatures Human
Set type: genes differentially expressed between conditions of a GEO RNA-seq study

Up-regulated or higher (250):
A2M, AASS, ABCB1, ABCC1, ABCC4, AC003080.4, ACAD11, ACKR1, ACKR4, ACSL4, ACTN1, ACVR1, ADCY3, AEBP1, AHR, ANGPT1, ANO6, ANTXR1, ANXA5, APBB2, APCDD1, ARHGAP26, ARHGEF40, ARSB, ASAP1,
ATP8B2, ATP8B4, BCL11B, BCL2, BLTP3B, BMP4, BMPR1B, BRINP1, BST1, C1R, C1RL, C1S, CACNA1C, CADM3, CALD1, CASK, CCDC80, CCN1, CCN2, CCND2, CD74, CDH11, CDK6, CH25H, CLDN1,
CMAHP, CMKLR2, CMTM3, CNN3, COL1A1, COL1A2, COL3A1, COL5A1, COL5A2, COL6A1, COL6A3, CTSK, CX3CR1, CXCL12, CYP24A1, CYP7B1, DAB2, DCHS1, DDR2, DISC1, DLC1, DOCK4, DSG3, DSG4, DZIP1,
E2F3, EBF4, EHD3, EPS8, F2R, FAM133CP, FBN1, FCER1A, FCGRT, FGD6, FHL2, FLNA, FMOD, FN1, FNDC3B, FOLR2, FOXE1, FOXL1, FSTL1, FUT8, FYN, GALNT1, GALNT15, GATA2, GEM,
GGTA1P, GLI3, GLMP, GNG2, GPR176, GPR34, GUCY1A1, GYPC, HECTD2, HFE, HHEX, HLA-DPA1, HLA-DRA, HMGB2, HOXB4, HSPA7, IFI16, IFITM3, IGDCC4, IGF1, IGFBP4, IGFBP5, IL13RA1, IL16, IL18R1,
IL1R1, JCAD, JMJD1C, KCNJ5-AS1, KCTD12, KIAA0040, KIRREL1, KLF6, KRT14, LAYN, LDLRAD4, LGALS1, LIFR, LPCAT2, LPIN2, LTBP2, MAGED2, MAP7D3, MATN3, MEF2C, MID1, MMP27, MS4A4A, MSN, MTHFD1L,
MVB12B, MYO1D, N4BP2, NEK3, NHSL2, NID1, NNMT, NPC2, NRP1, NUDT11, OSMR, OTULINL, PALLD, PALM2AKAP2, PARP8, PARVG, PDGFC, PDGFRA, PDPN, PIK3R6, PLCB2, PLCL2, PLEKHA2, PLEKHH2, PLOD2,
PLXNC1, PPIC, PRICKLE1, PRKACB, PRR16, PRR5L, PRRG1, PRRX1, PRSS23, PTCHD4, PTGER4, PTGS1, PTPRG, QKI, RASGRP1, RBMS1, RBMS2, RFX8, RIMKLB, RND3, RNF217, RUNX1, SACS, SAMD4A, SCRN1,
SDK2, SELENOP, SEPTIN10, SEPTIN11, SESN3, SESTD1, SH3PXD2B, SHC1, SHROOM3, SLC1A3, SLC2A10, SLC41A2, SLC9B2, SLFN11, SMARCA1, SNAI2, SNX24, SPATS2, SRPX2, STARD5, STX2, SULF2, SYNPO2, TCF12, TEK,
TENM2, TGFBR2, THSD4, TLE4, TLR7, TMEM171, TMEM200A, TMEM237, TMEM98, TNS1, TRIO, TRPV4, TSHZ2, TSHZ3, TSPAN2, TUBA1A, TXNP6, VMP1, WIPF1, ZC2HC1A, ZDHHC2, ZEB2, ZNF532, ZNF841, ZSWIM6

Down-regulated or lower (250):
CAB39L, GPR157, OARD1, SELENBP1, GRAMD1C, SRPRB, MRPS25, AFG1L, TMEM170A, DGKB, TMEM74B, ZFYVE19, TMEM245, CPEB3, SIRT4, SYNE2, PNLDC1, NIPSNAP1, RPS6KA2, SETD7, LRRC9, TRMT10A, S1PR3, RP1-81D8.4, RP11-255H23.2,
MDP1, UXS1, FOXN3, PPT2, AFG3L2, RTL10, CTAGE7P, RP11-175P13.3, RP11-380D15.2, GPR61, IFITM10, KBTBD6, MOXD1, RPS6KA3, ENO1, DEGS2, NRG4, ZBTB5, SLC46A1, ADRB2, USP37, BCL7A, FAM169A, POLR2D, TCAF2P1,
BTBD16, NMRK1, RGS9BP, RPRM, OR7E22P, ERMP1, STIMATE, C2orf15, DCAF11, ZNF285, DCAF4L1, CEP76, PHKA1, SIRT5, RP11-598D12.4, SLC25A4, MAP4K2, PCOLCE2, MGAT3, RGL3, ZNF726, MKRN1, STK35, HDAC11, RBM20,
AC009237.8, RASGRP2, PCARE, RP11-299H22.3, EVPLL, PRPSAP1, MPZL3, BSN, MPPED1, DRC12, RABL3, MRS2, ELP1, MCUR1, DCUN1D2, SLC6A10P, UGT2A2, OVOS2P, GXYLT1P4, RP11-404G16.2, RCAN3, RIOX2, SLC26A5, AKAP3, RP11-195C7.3,
VWF, SBNO1, RMND5A, SCN2A, CPT2, PAIP2B, USP28, OR6E1P, ABHD6, ATPAF1, SYPL2, ANKRD46, MTTP, UGT2A1, ELF2, DOCK1, CDCA7L, ACOT8, SPDYC, MTMR12, NCEH1, SCN11A, OXCT1, GPD1L, TULP4,
MTSS1, PLIN1, OXR1, SH3BGR, SLC12A2, PLEKHG6, PAPPA2, OTUD3, TRIT1, VSIG10, ACADSB, PPP1R14D, GPM6A, ZNF740, GAN, EEF1A2, NDUFS1, CD36, HSD17B3, AC136616.1, ECI2, DNAJC16, GRAP2, UMPS, TMEM81,
RPRD1A, CCDC187, PCK1, ZFYVE21, SLC51A, ITGA2B, TPD52, WDR47, TF, ASTN1, KIAA0232, RAB29, SCN3A, BKGD, TCP11L2, ERGIC1, ALG1L13P, CDS1, RP5-966M1.6, MAPK13, NADSYN1, TCAF2, DIRAS2, TLDC2, MYCL,
SLC16A6, ANO4, SLC34A1, ZBTB10, TNNT3, AIFM1, JADE1, SLC37A4, HEPACAM2, CYP26A1, CLCA4, RP11-61L23.2, RELN, CACNA2D2, GDPD2, C2CD2L, TRAK2, ANKRD27, MTURN, ADAMTS17, SPRING1, FBXO9, MYL12BP2, U82695.9, ARFGEF1,
PPP1R1B, RPS6KA6, YBX2, FGD4, GSTZ1, SETD6, ACVR2B, RP11-597D13.7, SOCS7, SNN, PAQR5, SEC16B, RP3-477M7.5, RP11-462H3.2, SH3GL3, MFAP3L, ADH7, HGD, RAB6B, ZNF835, DNASE1L3, SLC38A1, AMPD3, QRICH2, KLHL14,
GS1-259H13.13, PSEN2, TMEM38A, HECTD1, OFCC1, ZHX3, CLCN3, MOCS2, GAREM1, PDHX, PELI2, FAAH, NEBL, GAPDHP22, ZNF540, NUP93, GZF1, SHMT1, TUBA5P, PMCHL2, RSAD1, DYNLL2, AKTIP, HS6ST2, COL21A1

Study: GSE77938
